Organism: Homo sapiens
Source: CM4AI KOLF21J CRISPRi Gene Perturbation Atlas, Harmonizome

Up-regulated genes (316):
ABCC2, ABITRAM, ABRA, ACMSD, ACSM1, ADAM7, ADAMDEC1, ADAMTSL2, ADGRA2, ADRB2, ADTRP, AGAP2, AGR2, AMPH, ANGPTL7, ANKRD22, ANKRD55, ANKUB1, AP1S3, APOA1, APOB, ART4, ASAH2, ASCL5, ASIC3,
B3GNT9, BATF2, BATF3, BAZ1B, BCO1, BHMT2, BOD1L1, BSPH1, C11orf91, C1orf105, C22orf42, CAMK1G, CARD18, CATSPERD, CATSPERZ, CBLL1, CCDC152, CCDC73, CCDC92, CCN3, CD68, CDCP2, CDKL4, CERS5, CES4A,
CFAP157, CFAP210, CFAP47, CFAP74, CHTF8, CLCNKB, CLDN5, CLEC14A, CLIP4, CNGB3, CNOT11, CNTNAP4, COL22A1, COPS8, CORIN, CPSF3, CPVL, CRB1, CST7, CXCL1, CYP2F1, DACT3, DCST1, DDTL, DDX4,
DEFB108B, DES, DLAT, DNAJC22, DSPP, DUSP1, DUSP3, ECHDC1, EDN2, EFCC1, EFHC2, ENTPD5, EPC1, EPN3, EPSTI1, ESPNL, EVPL, F2, FAM163A, FAM181B, FBP2, FGF20, FGFBP2, FIBIN, FLRT3,
FMO1, FMO2, FOXN4, FPR3, GABRR1, GADL1, GDF9, GET4, GLIS1, GNAT2, GNRH1, GPBAR1, GPR52, H1-3, H2AC12, H2BC12, H4C5, HCLS1, HES3, HHAT, HHATL, HIBCH, HJV, HRH4, HSPG2,
HYAL3, IDUA, IER5L, IFT52, IGF1, IL12A, IL21R, IL5, INHBC, IPO7, IQUB, ITIH6, KCNA2, KCNA7, KCNE5, KCNH4, KCNJ9, KIRREL2, KLRK1, KXD1, LAIR1, LARS2, LDAF1, LHX1, LKAAEAR1,
LRRC17, LRRC32, LRRC51, LTF, LY6L, LYST, MADCAM1, MAMSTR, MAP3K19, MAST2, MC5R, MEX3C, MGAM, MIP, MISP, MMAA, MMAB, MMEL1, MOB3A, MOCOS, MSC, MSI2, MSMP, MT1A, MTMR1,
MYNN, NCR3LG1, NECTIN4, NLRC5, NLRP2, NOTO, NPR3, NRGN, NUTM2G, OCSTAMP, ODAPH, OPTC, OR10A2, OTOF, PAGE4, PARP11, PAX8, PCDH12, PCDHB10, PCDHB11, PCDHGA4, PCDHGB4, PECAM1, PELI2, PGAM4,
PHRF1, PKLR, PLA2G4B, PLD6, PLIN4, PNMA1, POPDC2, POTEF, PPM1K, PPP1R1A, PQBP1, PRB2, PRKAG3, PROX2, PRRT1B, PRSS21, PSME3IP1, PTBP2, PTGER3, PTPN7, PTPRN2, R3HDML, RAB44, RABGAP1, RAMACL,
RBM34, REPIN1, RETNLB, RIPPLY2, RLN1, RNASE1, RNASE11, RNASET2, RNF121, RNF215, RP1L1, RSPH10B2, RTN4RL1, RUFY4, SBF2, SCNN1B, SEMA4F, SERPINA5, SIDT1, SLC1A5, SLC22A31, SLC26A8, SLC28A1, SLC35G5, SLC3A1,
SLC4A1, SLC9C2, SLX1B, SMARCD1, SMIM43, SNED1, SNTB2, SP8, SPAM1, SPNS2, SPTBN5, STAU2, STRA6, STRA8, STX3, SULT1A3, SULT2A1, SULT6B1, SWI5, TARM1, TAS2R50, TBC1D28, TBXA2R, TEKT3, TENT5D,
TEX13D, TFDP1, TFPI, TIGD3, TMEM156, TMEM236, TMEM86B, TMIE, TMPRSS12, TNFRSF10A, TPPP, TRHR, TRIM74, TRIM77, TSPAN1, TSPAN19, UBE2U, UNC13C, UNC45B, VAX2, VPREB3, VPS4B, VSTM2A, VWA3A, VWA7,
WAS, WDR44, WDR81, WFDC6, XIAP, ZC3H11A, ZFP1, ZFP91, ZNF415, ZNF524, ZNF565, ZNF615, ZNF746, ZNF831, ZNF98, ZZEF1

Silenced gene: SEMA3G
